Set: nTZDpa
Species: Homo sapiens
Database: Enrichr library LINCS L1000 Chem Pert Consensus Sigs
Set type: genes differentially expressed after treatment with a drug or compound
Resource: https://maayanlab.cloud/sigcom-lincs/#/Download

Up-regulated or higher (248):
PPP1R3C, S100A12, MRPL48, RNH1, EIF2S3, TMEM243, SLC38A1, PPP1R14B, CSTA, PUS7, FUCA1, RPS26, PITX1, IFI6, GPX7, LY6D, CSRP2, IL1RN, SLC7A11, TTN, DUOX2, MATN2, NIP7, HIRA, ECM1,
ALDH3A1, DRAM1, METRN, PFKM, PCOLCE2, DES, SERPINB4, ZNF423, TSR1, TRIM16, MTCL1, TNNC2, NUPR1, MT1G, MFAP5, SERPINB2, SELENBP1, TNNT1, PROM1, MAOA, FAM107A, LYZ, PI3, DDX10, ISLR,
EIF5, ANXA3, LAMC1, SIGMAR1, AUTS2, TSPAN4, BNC2, TRABD, CFD, MYC, MID1IP1, EPHX1, CRIP1, ABCF2, ACAT1, TPM2, ACTA1, TIAM1, KDM5D, MX2, LMO4, CCL2, STATH, ID1, FAM216A,
TCL1A, NLE1, SLC75A1, KCNJ15, ENPP2, TFF3, ZNF652, AGPAT5, SRPX, PRSS21, PCK2, FIS1, RSL1D1, PENK, SPINK5, CD320, EIF4EBP1, TNNI2, NXN, RTN2, PUDP, UBE2G2, NQO1, FXYD3, MX1,
TAGLN, ACKR3, TCN1, SH3YL1, SPRR1A, ALDH1A3, SLC1A5, MMP3, IGFBP6, PVALB, PLPP3, ELN, IMPDH2, TIMM8B, SLC31A2, SPRR2B, RPS4Y1, NCAM1, UST, EIF5A, GSTM3, MSRB2, MECOM, FOSL1, BACE2,
CYP4B1, PRKCQ, TPD52L1, SLC25A6, FBLN1, PFAS, PHGDH, CKM, TBC1D9, JUN, FEZ1, KRT19, CADM1, STXBP6, RETN, ST3GAL5, STT3A, MEF2C, EXOSC4, LSM5, CD93, TGFBI, PLGRKT, SUPT16H, CYP1A1,
GINS4, SSR3, SLC1A4, BCL11A, SRM, STC2, MT1E, EEF1A2, PPARG, RNF130, MYL2, ADIRF, HMOX1, CLC, RXYLT1, AREG, LTBP3, LOX, SDC2, BST2, NETO2, IL1B, RHOBTB3, MFAP4, TUBB6,
PLCB1, SMAD1, NHP2, SNAP25, PRR4, HPGD, PPP2R3C, TRIOBP, ZBTB16, VSNL1, GPX1, STXBP2, PFKL, INPP5F, COPS7A, MYL1, SERPINF1, SHC1, TNFRSF21, WASF1, DDT, PUM3, GPNMB, CXCL1, HBB,
CASP2, CHEK1, GPX2, IGFBP4, SPRR3, G3BP1, RRS1, MT1X, MZT2A, PRR7, SYT1, LMO3, DSG3, HHEX, KRT13, S100P, ASAP2, EGR1, NOP16, POLR1E, DPT, RAB4A, CSRP1, BAX, BTG2,
PMP22, MB, PHLDA1, TRPM4, IFI27, LAMP5, SPON2, RIOX2, ADCY9, ATP6V1D, CAV1, CXCL3, TXNDC9, PLTP, RPIA, IGFBP2, HDHD5, SFRP1, IRF7, CA12, CXCL8, ASNS, TGFA

Down-regulated or lower (247):
A2M, ABCA8, ABCG1, ABHD2, ACBD3, ACSF2, ACSL3, ADA2, ADD3, ADH1B, ADO, AGTR1, ALDOB, AMACR, APOC1, ARID4B, ARL6IP1, AZGP1, BAG6, BASP1, BEX4, BPGM, BRD2, CAP1, CASP10,
CCDC6, CCL5, CCNI, CCR5, CD1E, CD52, CD8A, CDC14B, CDC20, CDH1, CEACAM1, CFB, CGA, CGRRF1, CHI3L1, CLIC5, COL3A1, COL6A3, CP, CPM, CPS1, CPVL, CRTAM, CRYZ, CSNK2B,
CTSC, CTSV, CX3CR1, CXCL10, CXCL11, CXCL13, CXCL9, DDX5, DENND1B, DEPP1, DHCR24, DHCR7, DNAJA1, DNAJB2, DNAJC12, DPP4, DPYD, DSP, EFHD1, EFNA1, EGR2, EIF2AK1, ELF5, EN1, ENPP4,
EPCAM, ERG28, FABP7, FAM8A1, FAXDC2, FBLN5, FILIP1L, FNBP1, FOXC1, FOXO4, FYB1, FZD7, G3BP2, GABARAPL1, GABRP, GBP2, GCH1, GEM, GHITM, GIMAP6, GK, GLO1, GNAS, GOLT1B, GPATCH8,
GPR37, GSDMB, GUSB, GZMA, HLA-DQA1, HMG20B, HMGCR, HMGCS1, HNRNPH2, HOPX, HS3ST3A1, HSPA1A, HSPA6, HSPA8, HSPH1, ID2, IDI1, IER5, IGSF6, IL15, IL2RB, IRS2, ITM2B, ITPRID2, KIF14,
KIF5B, KLF10, KRT17, LCK, LDHA, LDLRAD4, LPIN1, LUM, MAF, MAGT1, MAP7, MARCKS, MICU1, MINPP1, MMADHC, MMP7, MORF4L2, MS4A4A, MSH6, MSMO1, MTTP, MYBL1, MYL12B, MYO6, NCOA2,
NEDD9, NEU1, NLK, NONO, NOTCH2, NR2F1, NSDHL, OLR1, OPN3, OXTR, PAEP, PARK7, PCK1, PCSK1, PDIA3, PDLIM1, PDLIM3, PEG10, PER3, PERP, PGK1, PICALM, PIEZO2, PNRC1, PPM1B,
PPP2R2B, PSMB2, PTP4A1, PTP4A2, PTPN1, PTPRK, QPRT, RALBP1, RARRES1, RASGRP1, RBM41, RETREG3, RGS1, RGS2, RLF, RNF103, RNF167, RSF1, RSRP1, RUNX3, SARAF, SCD, SERPINA1, SERPINE2, SI,
SLC2A2, SLC38A2, SLC46A3, SMPDL3A, SPINK1, SPOCK2, SRC, SRGN, SRSF5, STAG2, STAU1, STK26, SUN1, TAPBP, TARP, TBX2, TCIM, TFPI, THBS2, TLR4, TM4SF1, TM4SF4, TM9SF3, TMBIM6, TMC5,
TMED7, TMEM176A, TMEM176B, TMEM255A, TNFAIP3, TPD52, TPP1, TRAM1, TRAPPC3, TSPAN8, TUBA1A, TUBB2A, TUBB4B, TVP23B, TXNIP, UBQLN2, UGT2B28, VCAM1, VNN1, YME1L1, YWHAZ, ZNF432
